CPC020 PC3 6H-BRD-A48631911-10.0
Homo sapiens, Enrichr library LINCS L1000 Chem Pert

Set type: genes differentially expressed after treatment with a drug or compound
Resource: https://clue.io/

Up-regulated or higher (10):
KAZN BMP8B ABCE1 ERLIN2 HTR3A KRAS ITGA4 ARFGEF1 NOTCH1 ADAM11

Down-regulated or lower (16):
- ARFGAP1 (ARF GTPase activating protein 1)
- ASMT (acetylserotonin O-methyltransferase)
- ATP2B3 (ATPase plasma membrane Ca2+ transporting 3)
- ATRX (ATRX chromatin remodeler)
- AVEN (apoptosis and caspase activation inhibitor)
- C2CD2L (C2CD2 like)
- CGRRF1 (cell growth regulator with ring finger domain 1)
- DNAH6 (dynein axonemal heavy chain 6)
- EPB41L1 (erythrocyte membrane protein band 4.1 like 1)
- FOXG1 (forkhead box G1)
- HGF (hepatocyte growth factor)
- MMP2 (matrix metallopeptidase 2)
- PPID (peptidylprolyl isomerase D)
- PPP1R10 (protein phosphatase 1 regulatory subunit 10)
- PURA (purine rich element binding protein A)
- SPAG7 (sperm associated antigen 7)
